ROBO3
Homo sapiens, Harmonizome dataset LINCS L1000 CMAP CRISPR Knockout Consensus Signatures

roundabout, axon guidance receptor, homolog 3 (Drosophila). This gene is a member of the Roundabout (ROBO) gene family that controls neurite outgrowth, growth cone guidance, and axon fasciculation. ROBO proteins are a subfamily of the immunoglobulin transmembrane receptor superfamily. SLIT proteins 1-3, a family of secreted chemorepellants, are ligands for ROBO proteins and SLIT/ROBO interactions regulate myogenesis, leukocyte migration, kidney morphogenesis, angiogenesis, and vasculogenesis in addition to neurogenesis. This gene, ROBO3, has a putative extracellular domain with five immunoglobulin (Ig)-like loops and three fibronectin (Fn) type III motifs, a transmembrane segment, and a cytoplasmic tail with three conserved signaling motifs: CC0, CC2, and CC3 (CC for conserved cytoplasmic). Unlike other ROBO family members, ROBO3 lacks motif CC1. The ROBO3 gene regulates axonal navigation at the ventral midline of the neural tube. In mouse, loss of Robo3 results in a complete failure of commissural axons to cross the midline throughout the spinal cord and the hindbrain. Mutations ROBO3 result in horizontal gaze palsy with progressive scoliosis (HGPPS); an autosomal recessive disorder characterized by congenital absence of horizontal gaze, progressive scoliosis, and failure of the corticospinal and somatosensory axon tracts to cross the midline in the medulla. Alternative transcript variants have been described but have not been experimentally validated. [provided by RefSeq, Dec 2009] (NCBI Entrez Gene Database, 64221)

Link: https://ncbi.nlm.nih.gov/gene/64221
Set type: gene perturbation
Association: gene-gene associations by differential expression of gene A following perturbation of gene B
Measurement: gene expression by L1000 assay

Increased expression (250):
GAPDH, IFI27, TM9SF3, CSTA, S100P, CA2, CXCL12, KRT23, IFI44L, SLPI, DNAJB9, EIF5A, NAT1, IFIT1, CEACAM5, HEATR1, IFIT3, TMEM45A, S100A14, MX1, GABRP, GGH, CLIC5, TUBB2A, ADH1C,
NDUFB8, CCL20, IFI6, CLU, COX5B, GHITM, KRT15, CEMIP, DEFB1, FABP5, SLC12A2, GLOD4, CALML5, SERPINB2, IFIT5, CA12, AQP3, PI3, CD59, MAP1LC3B, CHI3L1, PTPRZ1, IFITM1, SPINK5, TMED9,
MT1E, MUC5B, KLK10, SSR4, KRT14, ARG1, JMJD6, SLC16A1, H1-0, GSTO1, ATF3, POPDC3, ISG20, PTGES, RPL36, DDX11, C1R, DSE, SERF2, CKS2, SEC61B, SPRR1B, GLTP, KRT5, TARP,
SCGB2A2, OASL, DYNLL1, TRIM29, AZGP1, NRBF2, TMEM59, RPS17, RND3, C1S, GAS1, DYNLT3, MT1X, CYP2B6, BTG1, MRPS16, KRT10, DCN, SLC38A2, LGALS3, LGALS3BP, S100A9, ARPC3, CD52, MT1HL1,
LAMTOR3, PHF11, CRK, WASHC4, CRABP2, ATG12, DRC9, OAT, CREB3L1, APOC1, CLDND1, SRD5A1, ARHGEF12, CHPT1, TCN1, HIGD1A, ZNF430, ELF1, HERC6, SRSF5, GOT1, ZNF281, NR2F2, USP7, CNIH1,
TSPAN31, MYDGF, COX7B, SNHG32, PUF60, MYBPC1, ISG15, PERP, LTF, CGRRF1, CCL21, SERPINB7, CRABP1, EAPP, ALG5, OAS1, ADH5, ABHD6, SAR1B, CYP2C18, FGFR1, SCGB2A1, CD58, SMPDL3A, MOB4,
SPRR1A, CHMP5, RPP30, RPS25, CCN2, TANK, UQCRH, MED6, CRBN, MYO1C, SMARCD3, RPL26L1, ARL3, YAF2, YIPF5, ACTA1, COX6B1, KRCC1, RPS14P3, TNFRSF12A, RELN, PTPRN2, TSPAN6, ERGIC2, OAS2,
ANG, CDC37L1, STON1, MBD1, KLF6, SAT1, FAU, UGT2B4, PGAM1, SELENOW, MRPS28, PRDX2, IRF9, NDUFS4, PSMB10, GOLT1B, FKBP2, HMGCS2, FXYD3, OXTR, HSD11B1, PIGR, UQCRQ, GABARAPL2, SELENOP,
IL15, AVPI1, RPS27L, DAZAP2, MB, LST1, WFDC2, FZD7, FDX1, WBP1L, MINPP1, MIR22HG, LPAR1, ATP6V1G1, PITX3, ATP5MG, ERLIN1, DSG1, MARCHF5, HSBP1, KRT6B, NT5C2, FGFBP1, EEF1B2, ATP5PD,
TXN, LSM1, MT1H, ALCAM, CD82, SERPINB8, GLUD1, C1orf54, GNE, BPIFA1, ATP10B, RETREG3, BAALC, PPID, LCN2, KLK6, COG2, C9, TCTN3, ESD, PDCD4, PSAP, NCOA4, TNC, ANAPC10

Decreased expression (248):
DNMT3A, POLG2, MAGEA3, POSTN, RGS5, SERPINI1, LAMA5, FASN, PRAME, LIMCH1, PTK2, KCNJ16, RERE, CSGALNACT1, AKR7A2, MYH11, FAM13A, MGP, NETO2, SFRP1, AKR1C3, SPATA20, ERBB4, FABP4, GNG11,
SOX13, KANK2, AGRN, OSBPL10, DPP4, SNX10, ADARB1, PEG10, KRT18, PROM1, CDC42BPB, BTBD3, SLC3A1, SPINT2, MTA1, COL9A2, SNHG14, INTS1, ERAP2, CDKN2C, COL4A5, ESM1, SMARCA1, LMO3, MTCL1,
HPCAL1, TULP4, WWC3, P3H2, IGF2BP3, CASP10, COL4A6, PTP4A3, SEMA3C, ADAMTS1, MBOAT7, GPC3, CBX6, SLC6A8, ITPK1, TM4SF1, PFN2, H1-2, MAP7, CHST2, COL18A1, MICAL2, TBC1D16, TGM2, DNMT1,
CD93, GOLGA8H, ZSCAN18, MAST4, SLC4A2, AEBP1, LPCAT1, GUCY1A1, AMDHD2, NAA40, PITPNC1, G6PD, AGR2, COL1A2, ZNF423, IGSF3, SRGN, FOXM1, PLAAT3, EIF4G3, PTGIS, ALDH1A2, PLCB3, LAMC1, PCP4,
MECOM, SPRY4, PLXNA1, CA9, PODXL, HLTF, PMP22, TCIRG1, MAOA, MAGED1, PHIP, MPRIP, TARDBP, ADCY1, HIC2, LRP2, IARS2, SLC2A4RG, MLPH, PNKP, MEIS2, SPRY1, TNK2, WSB1, DHRS2,
CCDC88A, GALC, ADGRF5, TIMM22, SMYD3, MYO5C, NCOR2, MINK1, RPS4Y1, KRT19, PFKP, ZNF83, SLC12A7, ZFP36L1, PKD2, PFKL, ANKRD36, SLC25A1, VAMP2, SIDT2, UBR4, CHKB, ANGPT2, RNF128, PI4KA,
SMARCA4, LOXL2, PKN1, HMGN3, PRKCA, MN1, GTF2IRD1, CPE, ZNF512B, USP48, CACNA2D2, ACKR3, ESYT1, FXYD2, USP32P2, PIEZO1, RUBCN, IDO1, PNMA2, PDE10A, RHOBTB3, DCHS1, LAMB1, KPNB1, SOBP,
NCKIPSD, VWF, ARID1A, NID2, MARCKSL1, BCR, FARP1, EFHD2, PRKD3, NPLOC4, DAPK1, FN1, RIPK4, ATP13A2, AURKB, CBX1, EZR, CTSZ, RNF144A, ADO, ENTREP1, CD2AP, CSAD, STC1, SLC7A7,
TNIP1, MAN2C1, ST18, CXCL9, CUX2, SLC27A3, REG1A, DENND4B, ARG2, WWTR1, LAMP5, PXDC1, IRAG2, VARS1, MRTFB, TLN1, MACF1, GSDME, EPCAM, MAGEA12, LGALS2, FRY, KIAA0930, BCAT2, PTGER4,
TRIM44, ARHGDIA, APOLD1, ADAM9, RHOBTB1, CBS, JADE2, PHF10, PLXNB2, FGFR3, SLC25A36, GGT1, ESPL1, OGN, DGKZ, AHR, DVL1, SYNE3, MAP3K11, LGR5, TFPI2, WASF2, GALNT14
